Organism: Homo sapiens
Source: Harmonizome dataset CMAP Signatures of Differentially Expressed Genes for Small Molecules
Set type: small molecule perturbation
Association: gene-small molecule associations by differential expression of gene following small molecule perturbation
Measurement: gene expression by microarray

Increased expression (99):
ACOT7, ADORA1, AGGF1, AKAP17A, AKR1C1, AKR1C2, APLP1, AQP3, ARHGAP4, ARNT, ASIC3, BLTP1, BTD, CACTIN, CCDC134, CCDC68, CDC14A, CDKAL1, CHRNA3, CLCN7, CMKLR2, COL19A1, DSTYK, EGFL7, ERN2,
ETV6, FEZ1, FLOT1, GLS, GNA14, GSN, HECW1, HLCS, IRS2, ISG20L2, ITPR1, LENEP, LMAN1, LSM14B, MACF1, MAL, MAP3K5, MBNL1, MBNL2, METTL16, MFSD6, MIOS, MLLT10, MRTFA, MSMB,
MTRF1L, NAB2, NF1, NPFF, NPIPB3, ONECUT2, PCDHGA10, PER2, PHF14, PKN2, PLA2G4C, PPFIA3, PPP1R9A, PRKCI, PVR, RB1, RCHY1, REM1, RNF19B, RPL35A, RXRB, SECISBP2, SH3BP2, SH3GL3, SIRT5,
SKP2, SLC16A4, SLC17A2, SLC24A1, SLC4A7, SLC6A6, SMARCA5, SNCA, SNRK, SPG21, SYNC, TAF6L, TAOK2, TMA16, TMC6, TRMT2A, TTC9, TUBA3D, ZC3H3, ZNF235, ZNF236, ZNF41, ZNF771, ZYX

Decreased expression (96):
- SLC9A1 (solute carrier family 9 member A1)
- PIGQ (phosphatidylinositol glycan anchor biosynthesis class Q)
- FADS2 (fatty acid desaturase 2)
- TBC1D2 (TBC1 domain family member 2)
- TSNAXIP1 (translin associated factor X interacting protein 1)
- LY6G6C (lymphocyte antigen 6 family member G6C)
- ZNF747 (zinc finger protein 747)
- NCALD (neurocalcin delta)
- FCN1 (ficolin 1)
- DEF6 (DEF6 guanine nucleotide exchange factor)
- CDO1 (cysteine dioxygenase type 1)
- IRS4 (insulin receptor substrate 4)
- SPON2 (spondin 2)
- H3C2 (H3 clustered histone 2)
- CHST8 (carbohydrate sulfotransferase 8)
- RASSF8 (Ras association domain family member 8)
- ZNF665 (zinc finger protein 665)
- EXOSC1 (exosome component 1)
- STRA6 (signaling receptor and transporter of retinol STRA6)
- COPZ2 (coat protein complex I subunit zeta 2)
- FOXI1 (forkhead box I1)
- PRRG2 (proline rich and Gla domain 2)
- ZNF750 (zinc finger protein 750)
- ADGRE5 (adhesion G protein-coupled receptor E5)
- POLL (DNA polymerase lambda)
- TNS2 (tensin 2)
- WDR62 (WD repeat domain 62)
- SERPINI2 (serpin family I member 2)
- CDH10 (cadherin 10)
- GSTT4 (glutathione S-transferase theta 4)
- PC (pyruvate carboxylase)
- WNT16 (Wnt family member 16)
- TSGA10 (testis specific 10)
- SMA4
- FGD1 (FYVE, RhoGEF and PH domain containing 1)
- RPS15A (ribosomal protein S15a)
- FBXW12 (F-box and WD repeat domain containing 12)
- NDE1 (nudE neurodevelopment protein 1)
- FBXL6 (F-box and leucine rich repeat protein 6)
- KDM8 (lysine demethylase 8 (putative))
- TCP10L3 (t-complex 10 like 3 (pseudogene))
- PICK1 (protein interacting with PRKCA 1)
- C8ORF60
- CHMP6 (charged multivesicular body protein 6)
- C1QB (complement C1q B chain)
- CNTN1 (contactin 1)
- MMP15 (matrix metallopeptidase 15)
- ZNF205 (zinc finger protein 205)
- NHERF2 (NHERF family PDZ scaffold protein 2)
- CIC (capicua transcriptional repressor)
- MAPK8 (mitogen-activated protein kinase 8)
- PRPH (peripherin)
- NRSN2 (neurensin 2)
- TOR4A (torsin family 4 member A)
- HOXA4 (homeobox A4)
- HOXC8 (homeobox C8)
- CSF1R (colony stimulating factor 1 receptor)
- SMPD2 (sphingomyelin phosphodiesterase 2)
- TBL1Y (transducin beta like 1 Y-linked)
- ZMYM3 (zinc finger MYM-type containing 3)
- NCF2 (neutrophil cytosolic factor 2)
- INHBE (inhibin subunit beta E)
- MAGEA6 (MAGE family member A6)
- BMP15 (bone morphogenetic protein 15)
- C11orf21 (chromosome 11 open reading frame 21)
- POMT2 (protein O-mannosyltransferase 2)
- H3C6 (H3 clustered histone 6)
- THRB (thyroid hormone receptor beta)
- TMEM177 (transmembrane protein 177)
- PLEKHA6 (pleckstrin homology domain containing A6)
- TGFBR3 (transforming growth factor beta receptor 3)
- SIGIRR (single Ig and TIR domain containing)
- MRPL41 (mitochondrial ribosomal protein L41)
- TBC1D22B (TBC1 domain family member 22B)
- MGC12488
- SPRY1 (sprouty RTK signaling antagonist 1)
- ELSPBP1 (epididymal sperm binding protein 1)
- KLF2 (KLF transcription factor 2)
- UPP1 (uridine phosphorylase 1)
- PSD4 (pleckstrin and Sec7 domain containing 4)
- RPL32 (ribosomal protein L32)
- H2AC15 (H2A clustered histone 15)
- SERGEF (secretion regulating guanine nucleotide exchange factor)
- SLC52A1 (solute carrier family 52 member 1)
- ONECUT1 (one cut homeobox 1)
- CRLF1 (cytokine receptor like factor 1)
- DMRT1 (doublesex and mab-3 related transcription factor 1)
- CFAP45 (cilia and flagella associated protein 45)
- SOX12 (SRY-box transcription factor 12)
- CEP41 (centrosomal protein 41)
- ATP10D (ATPase phospholipid transporting 10D (putative))
- GLS2 (glutaminase 2)
- RGS19 (regulator of G protein signaling 19)
- FKBP10 (FKBP prolyl isomerase 10)
- PRICKLE3 (prickle planar cell polarity protein 3)
- MUC3A (mucin 3A, cell surface associated)

Gene list: Prestwick-691-2813
